FBXO31
Homo sapiens, CM4AI KOLF21J CRISPRi Gene Perturbation Atlas, Harmonizome

Up-regulated genes (247):
ABCA6, ABCC9, ACRBP, ACTR5, ADAT3, ADGRB1, ADGRG1, ADH4, AKNAD1, ALDOA, ALOXE3, ANGPTL3, APOH, ARHGAP36, ARMC8, ART4, ASCL1, ATOH1, ATP13A4, ATP6V0D2, B3GNT6, BAIAP3, BCDIN3D, BIRC3, BNC1,
BRDT, C11orf24, C17orf107, C3orf80, CACNG2, CALHM3, CARNS1, CCDC12, CCDC27, CCDC83, CCER2, CD22, CD38, CDH10, CDH17, CFAP251, CFTR, CHAT, CIMAP1B, CLCA1, CLDN16, CLDN9, CLEC18C, CNR2, CNTN6,
COL17A1, CRY1, CSRP3, CSTL1, CYP24A1, DCDC2C, DCST1, DDX4, DEFB109B, DGCR2, DHRS2, DMRTC1B, DNASE1L2, DSP, DUSP8, ECD, ECI1, EDN1, ELL, EMCN, ENPP6, ENTHD1, ERFL, ERI1, ETV7,
EVPL, EXOC3L1, F8A1, FAM228A, FAM43A, FBLL1, FOLR1, FSTL1, FUT6, FXYD6, GAD1, GADL1, GAL3ST2, GALK2, GALNT2, GALR2, GALR3, GARIN1A, GBP4, GGN, GJA4, GLT1D1, GOLGA8H, GPR149, GPR35,
GRAP2, GSTT2B, H2AC1, H3-7, HRG, HRH1, IGIP, IL13, IL36R, IL7R, IPCEF1, IQCB1, KAZALD1, KLK3, LAMA4, LAPTM5, LDB3, LEP, LMO1, LOC124900192, LOC124906892, LPA, LRRC63, LRRC71, LTA,
LTB, LTF, LTK, MAL, MAP1A, MAPK4, MED9, MEP1A, MGAT4A, MIP, MMRN1, MT1M, MYLK4, MYMK, NDRG1, NFIB, NMD3, NOTCH2NLB, NRGN, OAZ3, OIT3, OR10A2, OR2A42, OR2AG1, OR4N2,
OR52E8, OR6A2, OR6N1, OTOF, OTOP1, OXNAD1, PASD1, PAX7, PCDHGA12, PCDHGA3, PDK4, PFN4, PGBD4, PHC2, PHOSPHO1, PIK3R6, PLCZ1, PLGLB2, PODN, POU3F2, PPM1H, PPP1R3A, PRB2, PRDM13, PROK1,
PRR23B, PRSS33, PRSS41, PSTPIP1, PTPN23, PVALEF, RAD51AP2, RFK, RGPD4, RHOJ, RNF227, ROBO4, RSPH1, SCN10A, SDC1, SERPINA10, SERPINB2, SERTM2, SLC22A11, SLC35E3, SLC35G6, SLC39A5, SLC7A13, SLFN13, SMIM43,
SMPD3, SOAT2, SPAG6, SPATA22, SPATA25, SPDYE11, SPHKAP, SPMAP2, SPMIP9, STRA8, SYCE3, TAF7L, TBC1D26, TBX15, TBX22, TGM7, THBD, THTPA, TKTL1, TM4SF4, TMEM176B, TMEM31, TMEM88, TMPRSS11F, TNFRSF13B,
TNR, TPMT, TRIM72, TRPC7, TRPV6, TSPAN1, TSPYL4, UBE2D4, UBE2QL1, UNC93A, UPK3B, USP36, UTS2, WDR87, WNT7A, XCL2, ZC2HC1B, ZMAT3, ZNF174, ZNF227, ZNF3, ZNF683
